# CHEBI:60311_human_Kidney_GDS3945_ligand:170

Organism: Homo sapiens
Source: Enrichr library Ligand Perturbations from GEO
Set type: genes differentially expressed after treatment with a ligand
Resource: http://www.ncbi.nlm.nih.gov/geo/

Up-regulated or higher (322):
CDC34, PIP5K1A, PDLIM1, CRIM1, PNRC2, ATP6V1G2-DDX39B, RSPRY1, PPP6R3, TACC1, CERS4, NOMO2, TMCO6, MLXIPL, GBE1, GSN, CYP1A1, SLC40A1, ARPC1B, TMEM59, SPRED2, NPC1, CPPED1, PSMA4, MPV17L, VMP1,
MALAT1, CMIP, SLC13A5, ZNF503, SERGEF, CPEB4, CMPK1, CPD, ABHD2, HMGCS1, FLYWCH2, FASN, ATP6V1A, FN1, BMPR1A, HNRNPH1, PEBP1, KPNA2, PLXNB2, OAT, CPT1A, TNS4, ACTR3, SMG1P2, HEG1,
ZIM2, RN7SK, CLIP1, FGB, EHBP1, CLDN1, A1CF, ZBTB38, SERPINB1, IL32, ZNF217, TNFRSF10B, SERPINB9, RPL18, SLC16A3, TPRA1, SLC7A5, BCAS2, P4HA1, SLC20A2, HAMP, CDC6, TXNRD1, AJUBA, MTUS1,
CABLES1, ACSS3, TMEM184B, SAT2, AMACR, TOP2A, PRKAR1A, ACVR1B, TSPAN14, SULT1A2, HERPUD1, POLB, LAMC1, KTN1, UBD, VDAC3, SLC25A51, LGMN, KIF1C, FBXW2, CEBPB, ATP1A1, SGK1, B4GALT2, KPNA3,
CHN2, DPP4, SGK2, HIF1A, RAB5IF, SC5D, EBPL, FBXO7, LTV1, RASGRF2, PPIF, ID2, RAB1A, PTPRF, ATP6V0D1, SSC4D, TSPY3, UAP1, RAB11B, GCNT3, CEBPA, PHLDB2, MRPL46, SRP54, DLAT,
ICOSLG, MPC1, TFRC, ABCC6P1, GIPC2, UBE2D1, NRIP1, HGD, VASN, IL13RA1, GDF15, COQ10A, MSL1, PHKB, APOA2, GPAT3, STOM, C3, HNRNPA1P10, ABCC6, BANF1, RFLNB, ERMP1, ADRA2C, RASSF4,
RAB11FIP4, DNAJA1, MAPK6, RSL1D1, SLC16A6, NFIC, LGALS8, IL6ST, PDIA3P1, ARHGEF12, RCAN3, EIF5, ARSB, SEMA7A, ACSS2, PGAM4, SERPINE1, EEF1A1, SLC51B, C1orf115, TMBIM6, EIF1, UBE2K, CYC1, SLC25A15,
PSMC2, TP53INP2, GRB7, ATP5MK, TARS1, STAM, MMD, PXDC1, TNFRSF19, SLC6A11, PLCXD1, FGFR3, PSMB3, SLC1A2, EPAS1, BZW1, GPCPD1, SELENOT, FYN, ENAH, SRP14, NCOA4, ASAH1, SLC23A2, APOB,
HADHA, IDI1, NAA50, SDC4, FZD4, LRRC8D, UGDH, LTBR, FOXD4L4, ORM2, SCNN1A, SAT1, NFKBIA, ZMIZ1, DCK, RHPN2, TRIM33, DNAJB11, FGG, DAD1, PTPN11, LDLR, UBB, CDC42EP1, CS,
GK, PSMA6, SERPIND1, PLRG1, RABGGTB, HECTD1, ACSL1, BCL2L1, CYP24A1, STK17A, PPIAL4A, GSR, AMBP, SF3A3, FNDC3B, IRX3, HEXIM1, FLNB, NSDHL, TIGD2, ACSL4, ACSL5, MBL2, OXA1L, UGT2B4,
SLC35D2, ATP1B1, AURKB, RHOB, ACTN1, SLC30A10, HYAL1, SMG1P5, TACO1, ELOVL5, TNS3, KIF3B, ACSL3, SLC30A1, TNFRSF1A, DLG1, LEO1, TTC39C, CABLES2, SRXN1, ABCD1, TMEFF1, IPO7, SLC38A3, ERRFI1,
GADD45A, SAA4, BHLHE40, M6PR, TIMP3, CASTOR2, APOC1, CD59, PCYOX1, GPC3, TSKU, SMARCB1, SEC24B, DOT1L, PARL, TBCEL, UBC, TIMM22, RPS4X, ARL2BP, ZFAND2A, SERPINF2, ORM1, PLEKHB2, HSPA8,
EIF3A, UCK2, PGC, FGA, ACSM2A, UMPS, ABCC1, HNRNPK, APOE, HLF, ORMDL3, EIF5AL1, MIDN, PHACTR2, HSD11B2, GSE1, CSNK1D, MSMO1, CRLF1, GLRX5, GPAM, PSMD7

Down-regulated or lower (278):
A2M, ABAT, ABCD3, ACO1, ACTN4, ADGRA3, ADGRG6, AFP, AGPS, AGT, AK4, AKIRIN1, AKR1B10, ALDH18A1, ALDH1A1, ALDH1B1, ANG, ANKRD1, ANPEP, ANXA5, APEX1, ARF3, ARHGAP12, ARHGAP18, ARL6IP1,
ARPC2, ATP2B1, B4GALT5, BAMBI, BMI1, CALM3, CCDC86, CCN2, CD164, CDH2, CDK6, CDR2, CEMIP, CEMIP2, CHDH, CLIC1, CLU, CNP, CORO1C, CORO2A, CP, CPB2, CTNND1, CTSB, CTSD,
CXADR, CYB5B, DCBLD1, DCTD, DCTPP1, DGAT1, DHRS2, DNAJC10, DSC2, DSP, DUSP6, DUSP9, ECH1, ECHS1, ELF1, ELL2, ELOVL2, EML4, ENC1, ENPP1, EPCAM, EPS8, ERBB3, FABP1, FADS2,
FAM120A2P, FAM169A, FAM171A1, FAM86C1P, FAT1, FCHSD2, FGFR4, FOLH1, FOXO3B, FREM1, FUCA2, G3BP1, GALM, GALNT2, GDI2, GFPT1, GLUD2, GLUL, GLYCTK, GNPAT, GPI, H4C3, HK2, HNRNPA1P6, HS2ST1,
HSD17B11, HSD17B2, HSPA1B, HSPA5, HSPD1, ID3, IDH1, IGDCC3, IGFBP1, IL17RB, INS-IGF2, INSIG2, ITGA2, ITGA6, IVNS1ABP, JAG1, JOSD1, KDELR1, KIF5B, KPNB1, KRT18, KRT19, KRT8, LAMB1, LIMK2,
LIPA, LRRC59, MAGED1, MAL2, MAN1A1, MARCKS, MAT2A, MERTK, MIR622, MIXL1, MORF4L2, MT1F, MT1G, MT1X, MT2A, MTHFD1, MYC, MYO1B, NDUFS5, NFYA, NHERF1, NKD1, NME1-NME2, NOTUM, NPNT,
NQO1, NT5DC2, NUCLEOLIN, NUDT4, OAS1, ODC1, OSBPL10, PAH, PAPSS1, PCYT1B, PCYT2, PDIA4, PDIA6, PDPK1, PEG10, PFN1P2, PGD, PGM1, PHB1, PHGDH, PLCG1, PLCG2, PLK1, PLPP3, POLR2F,
POLR2J2, PPP1CC, PRDX6, PTDSS1, PUM1, PWARSN, PYGB, PYGL, RNA18S5, RNF43, RNU5E-1, ROBO1, RPL13AP5, RPL18A, RPL35A, RPLP2, RPS10, RPS11, RPS14, RPS6KA3, RRBP1, S100A10, SAP130, SCGN, SEC11C,
SEC23IP, SEC61A1, SELENOP, SEPHS2, SERPINA1, SERPINA3, SERPINA6, SERPINA7, SFN, SH3BGRL2, SLC16A13, SLC1A4, SLC22A31, SLC25A10, SLC2A1, SLC2A2, SLC2A3, SLC38A2, SLC39A14, SLC5A6, SLC6A14, SLC7A1, SLC7A2, SMARCA1, SNORD116-15,
SNORD57, SORT1, SOS1, SP5, SPATS2L, SPHK1, SPP1, SPTBN1, SPTLC3, SRM, SSB, SSR1, SSR2, STARD7, STT3A, STT3B, TAF10, TENT5A, TFDP1, TGFBR2, TGFBR3, THBS1, TJP2, TKFC, TLCD3A,
TM4SF1, TMC7, TMEM245, TMEM45B, TMSB10, TOB1, TOX3, TRAM2, TRIM28, TRMT112, TSPAN3, TUBG1, TXNIP, TYMS, UBE2Z, UGT2B10, UGT2B11, UGT2B7, UQCRC2, USP10, VIL1, VPS35, VSNL1, VTN, WDR1,
XPO6, XRCC6, YBX1

Study: GDS3945
